# AT7519_CHP-212

Organism: Homo sapiens
Source: Harmonizome dataset Tahoe Therapeutics Tahoe 100M Perturbation Atlas
Set type: drug perturbation
Association: gene-drug perturbation associations by differential expression of gene following drug perturbation
Measurement: gene expression by RNA-seq

AT7519 perturbation in CHP-212 cell line (Tahoe Therapeutics)

Increased expression (100):
- DDX1 (DEAD-box helicase 1)
- IGF2 (insulin like growth factor 2)
- GAPDH (glyceraldehyde-3-phosphate dehydrogenase)
- FMN1 (formin 1)
- MEIS2 (Meis homeobox 2)
- PTMA (prothymosin alpha)
- B2M (beta-2-microglobulin)
- VIM (vimentin)
- MAP1B (microtubule associated protein 1B)
- AKAP12 (A-kinase anchoring protein 12)
- TLE4 (TLE family member 4, transcriptional corepressor)
- SYT1 (synaptotagmin 1)
- NFAT5 (nuclear factor of activated T cells 5)
- TCF7L2 (transcription factor 7 like 2)
- ACTG1 (actin gamma 1)
- PABPC1 (poly(A) binding protein cytoplasmic 1)
- EIF1 (eukaryotic translation initiation factor 1)
- LGR5 (leucine rich repeat containing G protein-coupled receptor 5)
- HSP90AB1 (heat shock protein 90 alpha family class B member 1)
- RPL23 (ribosomal protein L23)
- RNF213 (ring finger protein 213)
- TPST1 (tyrosylprotein sulfotransferase 1)
- PRRC2C (proline rich coiled-coil 2C)
- RPS6 (ribosomal protein S6)
- SOS1 (SOS Ras/Rac guanine nucleotide exchange factor 1)
- VCL (vinculin)
- SPTBN1 (spectrin beta, non-erythrocytic 1)
- EEF2 (eukaryotic translation elongation factor 2)
- TOP2A (DNA topoisomerase II alpha)
- BPTF (bromodomain PHD finger transcription factor)
- NRG1 (neuregulin 1)
- RPL19 (ribosomal protein L19)
- BCAS3 (BCAS3 microtubule associated cell migration factor)
- KLHL13 (kelch like family member 13)
- PLAT (plasminogen activator, tissue type)
- RPLP1 (ribosomal protein lateral stalk subunit P1)
- PLEKHA5 (pleckstrin homology domain containing A5)
- HSP90AA1 (heat shock protein 90 alpha family class A member 1)
- DPH6 (diphthamine biosynthesis 6)
- COL1A1 (collagen type I alpha 1 chain)
- DCAF7 (DDB1 and CUL4 associated factor 7)
- MYO6 (myosin VI)
- MSI2 (musashi RNA binding protein 2)
- TMTC2 (transmembrane O-mannosyltransferase targeting cadherins 2)
- SIK2 (salt inducible kinase 2)
- AUTS2 (activator of transcription and developmental regulator AUTS2)
- MAP3K1 (mitogen-activated protein kinase kinase kinase 1)
- TPR (translocated promoter region, nuclear basket protein)
- CENPF (centromere protein F)
- STAT3 (signal transducer and activator of transcription 3)
- RBPJ (recombination signal binding protein for immunoglobulin kappa J region)
- RPL34 (ribosomal protein L34)
- RPLP0 (ribosomal protein lateral stalk subunit P0)
- DST (dystonin)
- PRRC2B (proline rich coiled-coil 2B)
- RPS24 (ribosomal protein S24)
- TIMP3 (TIMP metallopeptidase inhibitor 3)
- ZBTB20 (zinc finger and BTB domain containing 20)
- NUCKS1 (nuclear casein kinase and cyclin dependent kinase substrate 1)
- HNRNPA2B1 (heterogeneous nuclear ribonucleoprotein A2/B1)
- GOLGA4 (golgin A4)
- ENAH (ENAH actin regulator)
- IFI16 (interferon gamma inducible protein 16)
- PTPRK (protein tyrosine phosphatase receptor type K)
- H3-3B (H3.3 histone B)
- RPL35A (ribosomal protein L35a)
- GLCCI1 (glucocorticoid induced 1)
- BNIP3 (BCL2 interacting protein 3)
- ZSWIM6 (zinc finger SWIM-type containing 6)
- NPM1 (nucleophosmin 1)
- NRP1 (neuropilin 1)
- NAP1L1 (nucleosome assembly protein 1 like 1)
- MRTFA (myocardin related transcription factor A)
- THSD4 (thrombospondin type 1 domain containing 4)
- HUWE1 (HECT, UBA and WWE domain containing E3 ubiquitin protein ligase 1)
- PPFIBP1 (PPFIB scaffold protein 1)
- CHD9 (chromodomain helicase DNA binding protein 9)
- SLITRK6 (SLIT and NTRK like family member 6)
- RUNX1T1 (RUNX1 partner transcriptional co-repressor 1)
- TENT5A (terminal nucleotidyltransferase 5A)
- HSP90B1 (heat shock protein 90 beta family member 1)
- PRKCA (protein kinase C alpha)
- ARID4B (AT-rich interaction domain 4B)
- EIF2AK2 (eukaryotic translation initiation factor 2 alpha kinase 2)
- ZMYM2 (zinc finger MYM-type containing 2)
- STAT1 (signal transducer and activator of transcription 1)
- PDE3A (phosphodiesterase 3A)
- VMP1 (vacuole membrane protein 1)
- PTPRE (protein tyrosine phosphatase receptor type E)
- TRIO (trio Rho guanine nucleotide exchange factor)
- PTPRD (protein tyrosine phosphatase receptor type D)
- MBD5 (methyl-CpG binding domain protein 5)
- COL3A1 (collagen type III alpha 1 chain)
- CUL3 (cullin 3)
- MBNL1 (muscleblind like splicing regulator 1)
- RPS12 (ribosomal protein S12)
- RET (ret proto-oncogene)
- PCDH9 (protocadherin 9)
- FAM13A (family with sequence similarity 13 member A)
- SEPTIN9 (septin 9)

Decreased expression (100):
- EGFR (epidermal growth factor receptor)
- FN1 (fibronectin 1)
- HSPA5 (heat shock protein family A (Hsp70) member 5)
- RPTOR (regulatory associated protein of MTOR complex 1)
- ROBO2 (roundabout guidance receptor 2)
- COL6A3 (collagen type VI alpha 3 chain)
- DTNA (dystrobrevin alpha)
- CXCL8 (C-X-C motif chemokine ligand 8)
- GBE1 (1,4-alpha-glucan branching enzyme 1)
- SIPA1L1 (signal induced proliferation associated 1 like 1)
- GPC6 (glypican 6)
- HMGA2 (high mobility group AT-hook 2)
- MAML2 (mastermind like transcriptional coactivator 2)
- P4HB (prolyl 4-hydroxylase subunit beta)
- ERO1A (endoplasmic reticulum oxidoreductase 1 alpha)
- ACER3 (alkaline ceramidase 3)
- PRKG1 (protein kinase cGMP-dependent 1)
- MDGA2 (MAM domain containing glycosylphosphatidylinositol anchor 2)
- RICTOR (RPTOR independent companion of MTOR complex 2)
- UBE2E2 (ubiquitin conjugating enzyme E2 E2)
- EFNA5 (ephrin A5)
- TSC22D2 (TSC22 domain family member 2)
- OGA (O-GlcNAcase)
- PRELID2 (PRELI domain containing 2)
- RUNX2 (RUNX family transcription factor 2)
- KCNMA1 (potassium calcium-activated channel subfamily M alpha 1)
- FYN (FYN proto-oncogene, Src family tyrosine kinase)
- TMSB10 (thymosin beta 10)
- IQGAP1 (IQ motif containing GTPase activating protein 1)
- PIBF1 (progesterone immunomodulatory binding factor 1)
- GPRC5A (G protein-coupled receptor class C group 5 member A)
- ITGB1 (integrin subunit beta 1)
- MT2A (metallothionein 2A)
- TANC2 (tetratricopeptide repeat, ankyrin repeat and coiled-coil containing 2)
- MYO1D (myosin ID)
- GLS2 (glutaminase 2)
- CDH13 (cadherin 13)
- BAIAP2L1 (BAR/IMD domain containing adaptor protein 2 like 1)
- LRRC23 (leucine rich repeat containing 23)
- CMIP (c-Maf inducing protein)
- CDK14 (cyclin dependent kinase 14)
- ANXA5 (annexin A5)
- TMEM263 (transmembrane protein 263)
- ZCCHC7 (zinc finger CCHC-type containing 7)
- HLA-B (major histocompatibility complex, class I, B)
- NEDD4L (NEDD4 like E3 ubiquitin protein ligase)
- PITPNC1 (phosphatidylinositol transfer protein cytoplasmic 1)
- ENSA (endosulfine alpha)
- PMM2 (phosphomannomutase 2)
- NGLY1 (N-glycanase 1)
- CLMP (CXADR like cell adhesion molecule)
- CORIN (corin, serine peptidase)
- SRGAP1 (SLIT-ROBO Rho GTPase activating protein 1)
- PCNP (PEST proteolytic signal containing nuclear protein)
- FZR1 (fizzy and cell division cycle 20 related 1)
- PDIA6 (protein disulfide isomerase family A member 6)
- LAMA4 (laminin subunit alpha 4)
- RAI14 (retinoic acid induced 14)
- RAPH1 (Ras association (RalGDS/AF-6) and pleckstrin homology domains 1)
- TMEM165 (transmembrane protein 165)
- ASAP2 (ArfGAP with SH3 domain, ankyrin repeat and PH domain 2)
- XPO1 (exportin 1)
- PRDM2 (PR/SET domain 2)
- SEMA4A (semaphorin 4A)
- RFFL (ring finger and FYVE like domain containing E3 ubiquitin protein ligase)
- RASA2 (RAS p21 protein activator 2)
- RABGEF1 (RAB guanine nucleotide exchange factor 1)
- PTPRF (protein tyrosine phosphatase receptor type F)
- KDM3B (lysine demethylase 3B)
- SUMF1 (sulfatase modifying factor 1)
- EPS8 (EGFR pathway substrate 8, signaling adaptor)
- BDP1 (BDP1 general transcription factor IIIB subunit)
- OPHN1 (oligophrenin 1)
- WDR43 (WD repeat domain 43)
- SBF2 (SET binding factor 2)
- LMO7 (LIM domain 7)
- ADAMTS6 (ADAM metallopeptidase with thrombospondin type 1 motif 6)
- MAML3 (mastermind like transcriptional coactivator 3)
- RPL27A (ribosomal protein L27a)
- EIF3L (eukaryotic translation initiation factor 3 subunit L)
- CEMIP (cell migration inducing hyaluronidase 1)
- NAV1 (neuron navigator 1)
- CTBP2 (C-terminal binding protein 2)
- LARGE1 (LARGE xylosyl- and glucuronyltransferase 1)
- MYO10 (myosin X)
- MMAB (metabolism of cobalamin associated B)
- NUP153 (nucleoporin 153)
- DIP2C (DIP2 acetate--CoA ligase C (putative))
- APBB2 (amyloid beta precursor protein binding family B member 2)
- ACOX3 (acyl-CoA oxidase 3, pristanoyl)
- BCL2L1 (BCL2 like 1)
- TDRP (testis development related protein)
- RPS6KC1 (ribosomal protein S6 kinase C1)
- ARPC1A (actin related protein 2/3 complex subunit 1A)
- LCLAT1 (lysocardiolipin acyltransferase 1)
- SRSF2 (serine and arginine rich splicing factor 2)
- STC1 (stanniocalcin 1)
- NABP1 (nucleic acid binding protein 1)
- WWC2 (WW and C2 domain containing 2)
- TMEM39A (transmembrane protein 39A)
